Set: Malignant mesothelioma of pleura C0812413 human GSE2549 sample 118
Species: Homo sapiens
Database: Enrichr library Disease Perturbations from GEO
Study: GSE2549
Set type: genes differentially expressed in disease samples or models against controls
Resource: http://www.ncbi.nlm.nih.gov/geo/

Up-regulated or higher (397):
RPS19, CFI, S100A6, HAUS2, LUM, ARPC5, MORF4L2, CALB2, NACA, RPS6, SPOCK2, HMGN3, DDR1, EEF2, PLS3, TSC22D3, YWHAQ, SLC38A2, MMP2, CBX3, BLOC1S5, GABARAP, SLC35E1, HNRNPA1, DUSP1,
APOC1, HSP90AB1, UFC1, COL5A2, PPIA, ZNF160, MIR21, RPS8, IGLV1-44, TXNIP, FKBP11, NDRG1, QARS, LRRC1, RPS17, BEX3, MMP9, ATP8B1, HSPA5, GAPDH, ATP5MF, EIF3CL, HSPD1, TAGLN, RAC1,
KLF2, RPS21, LOC652493, CD9, COX7A2, RPL4, SPP1, ATP5PD, VIM, RPS3, KHDC4, ODC1, TGFBI, EIF4A1, RPS14, RPL10, TRAM1, NSUN5P2, HLA-G, ALDH1A3, NACA4P, COL3A1, MIF, HYOU1, H3P6,
RPLP0, SF3B1, RPL38, SEC31A, NDFIP1, CAPRIN1, TRIB1, XIST, NONO, HNRNPH1, RHOA, IER3, PODXL, RARRES2, IFITM2, SREK1, IGFBP3, COL11A1, CEBPB, SLC12A8, HLA-C, GFPT2, PHB2, NPTN, BGN,
OLA1, ANXA8, RPLP1, RAN, HSD17B6, RPL39, NNMT, RPL36, RPL28, HMGB2, FTH1P5, SLC25A6, UQCRQ, COL1A2, RPL13, DHX15, PABPC3, AP3S1, TGFB3, TTC3, IFITM1, CDH2, NOP53, KRT5, SULT1A4,
PFN1, CFB, VCAN, MEIS2, IFI16, LGALS8, C4A, ACTN1, TNS3, IGLL3P, PDE4C, RPL14, ACTG1, TAX1BP3, KRT14, VDAC2, DYNLL1, RPL13AP6, CDH11, KIAA0894, NPIPA1, CD63, RPL8, NFE2L2, TSPAN3,
GTF2IP1, TM9SF2, PRR11, RPLP0P6, SNURF, PKD1P1, CCN1, STRAP, ALDH1A2, USP32P2, RAP1B, RPL32, SKP1, NPIPB5, RAB6C, TPD52L1, APP, NREP, JTB, PDIA3, EEF1B2, LRRFIP1, RPL3, TUBB, PRSS23,
CSRP1, PLA2G2A, LDHA, CFL1, SSR2, TCEAL9, PSAP, UBA1, ARPC2, ID2B, SFN, HLA-B, RSRP1, XPO1, DDIT4, SPCS2P4, TSC22D1, TXNRD1, ARL5A, AQP1, ACTR3, S100A10, ARF4, FOSB, CSTB,
THBS2, CTNNB1, HIF1A, COX6C, NME1-NME2, GJA1, SLC2A3, RPL29, DSP, IGKC, GARS1, CANX, HMGB1, RPL26, PTGES3, ADAR, LARS1, CEMIP, RGS1, SLPI, CTSB, KRT19, ALDOA, SDHAP1, SEPTIN2,
FBXW12, RGCC, KRT18, SAT1, IER2, RPS28, COX5B, XRCC5, PDGFC, CXADR, FN1, EFEMP1, PGF, EEF1G, RPS18, PPIB, CDK4, SRSF2, RPL27, LGALS3BP, NGRN, PBX1, PABPC1, P4HB, CCN2,
CALM2, NBPF10, TIMP1, IGHG2, TUBA1B, ATF3, ATP5F1B, MICAL2, RLIM, PTMA, RACK1, ADAM10, CHCHD2, PRG4, ACTA2, FOS, PGM1, EIF4A2, TUBB6, TBC1D9, RPL18AP3, SULF1, PTPRO, SERPINH1, ZFPM2,
RPL18, VAPA, RPL19, MT1E, NMU, LAPTM4B, IFITM3, COPB1, RPS7, PRPF8, RPN1, GOLGA8B, HLA-F, HMGN2, PTMAP5, RAB31, ZNF721, CUTA, RBMS1, PBX3, ANXA2, ZNF611, DBT, EZR, TUBA1A,
CRIP1, MT1X, COL1A1, RBM39, MYC, RAB1A, PCMTD2, MSN, UBB, CTSE, RPS15, SERP1, SGK1, MRPL3, YWHAZ, RPS5, LUC7L3, GEM, SIK1, SOX4, TRMT112, PRSS2, ZNF532, LOC100505584, POSTN,
MT2A, IGFBP7, RPL35A, BHLHE40, STAU1, NRDC, PTTG1IP, RPL35, ACTB, GATA6, ARGLU1, CCL2, RPS14P3, TM4SF1, MATR3, CD81, RPL37A, TMED2, EMP1, RPL12, GNAS, TOMM20, JUND, CYFIP1, FIS1,
SUMO2, TAF1D, HINT1, PLOD2, RPL10A, SULT1A1, NFKBIA, DDX21, SEMA3C, HSPA1A, RAD21, RPN2, LOC728825, NPM1, RHOB, HLA-A, MT1HL1, SULT1A2, HLA-DRB1, C1S, SLC25A3, TUBA1C, FGF9, CRIM1, CXCR4,
ZFP36, PCBP1, SERINC5, SNRPD2, ADNP, RPS12, IRAK1, RPL13A, LRP2, CYCS, UPK3B, MEST, UBC, FMOD, MXRA5, UCHL1, TMSB10, TAF10, CDK5RAP3, TBL1XR1, WSB1, ENO1

Down-regulated or lower (203):
MNDA, RPL21, PMP22, AKR1C2, S100A8, OPHN1, SAA2, ADIRF, RARRES1, CLEC2B, APOD, HEBP2, ABCA8, CMPK1, PCOLCE2, APOLD1, MYL12A, CAV1, IGFBP4, CYAT1, SFRP1, PARK7, HLA-DQA1, RPL30, ADAMTS1,
DCN, RPL36AL, RNASE1, RPS15A, VCAM1, GMFG, GSN, F13A1, RPS27A, HNRNPA2B1, RPS29, GPX3, C7, ECM2, CD53, HLA-DMB, FABP4, SYNE3, B2M, EEF1A1, RPL22, CD163, EGR1, TPT1, C3,
THBS4, IDI1, LHFPL6, NSA2, TSPAN13, PLAC8, RND3, ZNF552, S100A9, DDX5, LIMA1, CIDEC, CD74, GLUL, SERPINF1, MAFF, PPA1, JCHAIN, MRC1, CPA3, ISCU, RPL31, G0S2, LPL, TMEM59,
RPL7A, LDB2, CDC42SE1, HECA, JAK1, MEFV, RPL23, CCL14, RPL6, CXCL12, IGLC7, SNX15, FTH1, LAP3, HBA1, HLA-DRA, GHR, ATP1B3, LAMB1, CD48, MPC1, BCHE, GTPBP3, RPS4X, CHRDL1,
CYB5R3, IGKV1OR2-108, TOMM7, PSMA6, IGHA2, CIRBP, A2M, ENPP2, PID1, S100A4, ATF4, SOD1, IGHV4-59, DNAJA1, LAPTM4A, ITM2A, RPL41, NCOA4, ACACB, EIF4G2, CXCL8, RPL17, CPE, SELENOP, MGP,
PRCP, PTGS2, MYL6, HEXB, SFRP4, RPS24, RPS3A, AKR1C1, RPS4Y1, STOM, ADIPOQ, MAOA, IGF1, EGR3, ACSL1, PECAM1, TMT1A, RPS23, CRISPLD2, CXCL14, TOB1, CCL8, ANXA1, IFI30, HBG2,
SRGN, RPL7, CD36, LAPTM5, ARL6IP5, REXO2, ATP5PB, RPS20, TGFBR2, IGLJ3, RPL36A, TCTN2, ADH1B, CFD, HBB, MMD, C1QA, EGR2, PDGFRL, HUWE1, PRKAR2B, IGK, CTSC, KLF4, RGS2,
AOC3, TMSB4X, SRPX, EIF3E, NR4A3, GNG11, FAU, CSRP2, RPL5, CTSL, RPL34, FCGR3B, RPL9, RPS11, NAMPT, FHL1, MIR22HG, ITM2B, NR4A2, IL6, DPT, FSTL1, PNO1, IGL, LGALS3,
PLIN1, EIF3L, SPARCL1
